Organism: Mus musculus
Source: Enrichr library RNAseq Automatic GEO Signatures Mouse
Set type: genes differentially expressed between conditions of a GEO RNA-seq study

Up-regulated or higher (250):
Ahctf1, Sorbs2, Heatr1, Ppfibp1, Wnk1, Masp1, Arfgef1, Samtor, Nol11, Dhx9, Maoa, Igsf9b, Camsap1, Bptf, Map4k3, Thoc2, Klf7, Tagln2, Zzef1, Hectd1, Itsn2, Ahcy, Usp24, Prpf8, Pou2f1,
Zyx, Afdn, Gucy1a2, Vgll3, Ppm1f, Cpeb2, Gm12671, Tmem70, Aff1, Otud4, Col4a5, Smchd1, Skic3, Nup54, Atp13a3, F3, Ctnnd1, Zfp281, Dst, Larp1, Cav2, Slc25a5, Cbl, Diaph2, Ranbp2,
Nup205, Fabp5, Lin7c, Cyld, Itga6, Ddx21, Gm7332, Pik3cb, Pcdh9, Fez1, Nbea, Agps, Gm7334, Cd24a, Mdn1, Kpna1, Edn1, Zfp462, Dmxl1, Clip1, Atp2a2, Gm10705, Ect2, Onecut2, Phldb2,
Bdp1, Myo10, Tasor2, Eif4ebp2, Akap12, Flnb, Pakap, Sacs, Kmt2a, Myof, Atp5f1b, Lama5, Slc25a25, Hspa12a, Nap1l4, Ate1, Gm9531, Sorbs1, Prkci, Fosl2, Shroom2, Tead1, Sipa1l1, Med15, Lrrtm1,
Rock1, Tln1, Mex3c, Nup98, Cse1l, Cracd, Esf1, Mtmr10, Gm21985, Exosc10, Zdhhc21, Arl5a, Cavin2, Xpo5, Pla2g4a, Lcor, Tpp2, Mbnl2, Ktn1, Tnpo1, G3bp2, Glipr1, Lmod1, Birc6, Utrn,
Adam9, Gm7336, Egfr, Specc1, Ddias, Ankrd28, Utp20, Gart, Mybl1, Baz1a, Senp5, Nup160, Actn4, Nipal1, Abl2, Rmp64, Zdbf2, Glud1, Slc16a6, Tpr, Actn1, Wdr36, Wwc2, Mrip-ps, Macf1,
Plxna1, Get1, Kctd10, Tjp1, Dusp4, Pcdha9, Cdh2, Frmd4a, Kpna4, Gcsh, Tsr1, Tes, Zzz3, Dusp9, Med17, Zcchc2, Usp15, Gm9027, Peak1, Irs1, Tead4, Flna, Anln, Cmah, Polr1a,
Nckap1, Hacd4, Cep170, Acta2, Spire1, Raph1, Nid1, Zng1, Ppp1r12a, Myh9, Kif5b, Gm21769, Nsd2, Hs6st2, Lims2, Ppbp, Pls3, Fermt2, Lipg, Tgs1, Rictor, Ago2, Sbf2, Myo19, Rock2,
Adm, Lmbrd2, Dot1l, Cnn1, Hmmr, Trio, Ube3a, Hipk2, Nup153, Mafk, Sptbn1, Rapgef1, Xpo4, Timp3, Stard13, Tomm70a, Usp31, Sptan1, Ankrd52, Nup58, Ascc3, Rap1gap2, Ston1, Nedd4l, Cep55,
Ptar1, Luzp1, Ugt8a, Usp34, Hsp90aa1, Cpeb4, Gm10359, Mtpn, Inhba, Slc7a1, Lnpep, Tmed5, Slc35a3, Frs2, Zbtb41, Plcxd2, Vps13a, Smg5, Dhx15, Anks1b, Ywhaq, Ly75, Cald1, Arid5b, Tubb6

Down-regulated or lower (250):
A4galt, AC152063.15, Adam33, Adamts10, Adamtsl3, Akap19, Alkbh7, Arhgef25, Art4, Aspn, Bag3, Bmf, Borcs6, Cacna1g, Ccdc102a, Ccdc107, Ccdc3, Cdk19, Chkb, Chpf, Chpf2, Cldn11, Clec11a, Clec14a, Cmtm3,
Copz2, Crabp2, Csad, Csgalnact1, Ctdsp1, Cthrc1, Ctns, Ctsa, Cxcl14, Cys1, Dact3, Dhrs3, Dnm1, Dtnbp1, Dtx3, Dusp7, Echdc2, Ecrg4, Ednra, Egfl7, Eif2ak3, Eln, Emc10, Emilin1, Ephb3,
Evc, Fam117a, Fastk, Fcgrt, Fibin, Fkbp14, Fkbp7, Gaa, Gamt, Gas1, Gas2, Gas6, Gcc1, Ggt5, Glmp, Glyctk, Gm10401, Gm2a, Gng8, Gpr108, Gpx3, Grin2d, Gucy1a1, H2az2, Haghl,
Ppox, Hdac11, Hdac8, Hexim1, Hoxa10, Hoxa13, Hoxa9, Hoxd10, Hoxd11, Hoxd12, Hoxd13, Hs1bp3, Hsd17b8, Htra3, Hvcn1, Iah1, Ift43, Igfbp5, Il11ra1, Il17rc, Ing4, Irf2bp2, Irx5, Itih5, Kcnmb4,
Kcp, Kctd12, Kdelr1, Kmt5c, Lgr4, Lonrf1, Lpar1, Lrrc75a, Lrrn2, Ltbp3, Ltbp4, Lztr1, Mafb, Man1c1, Map4k2, Maz, Mcrip1, Mdk, Meox1, Meox2, Mfap2, Mfap4, Mgp, Micu1, Mkx,
Mllt6, Mogs, Mospd3, Mpg, Mpzl1, Mrc2, Msx1, Mtmr11, Mxra7, Mylip, Naxe, Nenf, Nfatc4, Nfia, Nfic, Nfix, Nmrk1, Npr2, Nprl2, Nr2f6, Nrbp2, Oaf, Obsl1, Osgep, Osr2,
P3h1, P4ha3, Parp3, Pbxip1, Pcdhga8, Pcgf2, Pdcd4, Pdgfrl, Peli3, Penk, Pgghg, Phf10, Phospho1, Phyh, Phyhd1, Pitx1, Pld3, Plod1, Pmepa1, Poc1a, Ppp1r26, Ppp1r9b, Prrc1, Prxl2b, Psmd9,
Ptgfr, Pth1r, Ptms, Ptpdc1, Pxmp4, Pycr1, Rab13, Rab4b, Rab9, Ralgds, Rasl11b, Rbl2, Rbp1, Rcn3, Rfesd, Rhoq, Rnf185, Rras, Rsrp1, Rxra, Sall2, Samd1, Scarf2, Serinc2, Sesn1,
Sf3b5, Shf, Shkbp1, Sil1, Six5, Slc25a1, Slc4a3, Smarca2, Smim14, Sostdc1, Sparcl1, Ssc5d, Stimate, Stk11ip, Tab1, Tbx2, Tbxa2r, Tcf7l1, Tecr, Terf2, Thbs3, Thbs4, Tle2, Tmc4, Tmed3,
Tmem119, Tmem164, Tmem165, Tmem175, Tmem176b, Tmem208, Tmem256, Tmem263, Tmem50a, Tmem9, Tmem98, Trib3, Tril, Trim68, Trp53i13, Trpm4, Tspan14, Ucp2, Unc119, Vasn, Vstm4, Wdr24, Zfp414, Zfp740, Zmynd8

Gene list: Quantitative Lztr1 Mefs Fibroblasts GSE123044 1
Study: GSE123044
